Gene set: SA-426799
Species: Homo sapiens
Database: Enrichr library LINCS L1000 Chem Pert Consensus Sigs
Set type: genes differentially expressed after treatment with a drug or compound
Resource: https://maayanlab.cloud/sigcom-lincs/#/Download

Up-regulated or higher (247):
AQP4 TULP3 CETN2 TBC1D8 SMS SPRY1 ZIC1 HGS EFHC1 PSMB9 SERTAD2 TBXA2R SFTPC AHR SLC1A1 TPSB2 SYNJ1 SCGB1A1 PLA2G4C HMG20B CAMSAP2 RPA3 DHRS9 RGS1 DCTN3
ZBTB16 PARP12 RASIP1 NXN MAP3K5 KLHDC8A IVNS1ABP MAP7 ADGRF5 FBXL12 F8 ATP8B1 ATF3 ADAMDEC1 PALB2 GDF15 DDB2 PCNA YTHDF1 TSPAN3 LYZ DKK1 WASL UBE3B ECM1
FANCG DHRS3 MYBPC1 HAUS4 KLF9 RFTN1 DPM3 APOLD1 SHROOM2 MCUR1 RHOC LPL SERPINB6 RHOBTB3 PXDC1 MCAM TPSAB1 MYH11 PFKFB3 CRABP2 SCCPDH MGLL TOB1 PLLP GAD1
MT1E MCTP1 FN1 ITM2A FAT1 SIK1 PDE4DIP GADD45B CSNK1E GPRC5A FASN WFDC1 PIN1 ZEB1 CD83 MAFF SMARCA2 CIB1 ADM MFSD12 SEC14L1 EFNA1 CDA SORBS3 ITPKB
UGT2B17 APOO FOSB SLC1A3 SMAD3 C1QA CAV1 ZDHHC4 IER5 NME5 PTHLH CX3CL1 DHDDS CDCA4 DUSP5 LAMP3 RSRP1 PPP1R15A HPRT1 FOXF2 NCAN C1QB ZNF395 RPS4Y1 IPO7
SGK1 UBAP2 AKAP1 CHST1 LGALS2 ABHD2 MAOB ITPRID2 ARHGAP29 CDKN2C GBP1 TM4SF1 MT1M SDC4 ARHGDIB PTGS2 LUZP1 ITGA8 DYRK3 SNX10 BCAR3 MYOF IFT57 DIRAS2 TCTA
HTRA2 CGA FRMD4B CAST SFTPA2 SLC16A6 PRSS21 TOPBP1 RNF167 GPM6A CCNB2 RAB4A KDM5D A2M DAB2 CXCL9 ADA NDNF VPS28 AGBL5 ATP6AP1 ST18 ULK2 CHD1L CSRP1
FXYD3 PIK3CB ANGPT2 VPS72 MRTFB GRIA1 MRPL24 DIO2 RNASE1 NUSAP1 RPL10 PRKD3 EIF2D SAT1 SPHK1 PIR G6PD ATXN1 MRPS16 ABCG2 ADGRG6 CA4 ADAM9 EPN2 ELF4
HSD17B10 SPARCL1 ARAP2 ALDOA RIN2 INSM1 VAMP8 KLF4 HEY1 CNR1 IFI16 KLK3 ABCG1 GFAP STOM AZGP1 BHLHE41 CAMK2N1 ASAP2 GNE DCK VWF NDUFAF3 ADIRF MLPH
TUBGCP4 SEH1L KAT2B GPNMB ENC1 KIF3B RGCC MAGEA3 SVIL PDE8B RMDN3 KIF5B CLDN8 DHRS11 FOXC1 ACSL3 NR1H3 FAM107A B2M PARP2 ICAM1 PLK1

Down-regulated or lower (246):
ABAT, ADAMTS5, ADGRG2, ADH1B, AHSP, AIF1, AKR1B10, AKR1C1, AKR1C2, AKR1C3, ALAS2, ALB, ALCAM, ALDH1A1, ALDH2, ALDH3B2, AMBP, AOX1, APCS, ARG1, ARMCX2, ASNS, ATXN7L3B, AUTS2, BAG2,
BANK1, BCAT1, BCHE, BHMT2, BID, C1R, C1S, C7, CALB1, CALCA, CALML3, CCN2, CCN3, CCR2, CD36, CD79A, CD81, CDC20, CDC25B, CDH2, CEACAM5, CEMIP, CFB, CFI, CHAC1,
CHI3L1, CILP, CLDN1, CNN3, CNTN1, COCH, COL11A1, COL14A1, COL18A1, COL3A1, COL5A2, COMP, CP, CR2, CRIP1, CRISPLD2, CRP, CSTA, CXCL12, CXCL5, CYP17A1, CYP1B1, CYP2E1, DCPH1, DEFB1,
DEPTOR, DHCR24, DHCR7, DTX4, EIF5A, EPHX1, F7, F9, FABP4, FADS2, FAM171A1, FBN2, FCER1A, FGA, FGB, FGF9, FGFR1, FGG, FGL1, FKBP11, FLG, FUT8, GAB2, GALNT6, GC,
GLIPR1, GNAI1, GOLT1B, GRB14, GSPT2, GSTA1, GSTP1, GULP1, HBB, HBD, HCK, HEBP2, HMGCS1, HOXC6, HP, HPGD, HPX, ID1, ID4, IFI30, IGF1, IGFBP5, INHBA, INHBE, ITGBL1,
KCNE4, KLK10, KRT10, KRT13, KRT15, KRT16, KRT6A, KRT6B, LAT2, LILRA2, LTB, LY6D, MAGED1, MATN2, MGAT2, MICU2, MNDA, MSMO1, MSRB1, MUC4, MUC5B, MXRA7, NAP1L3, NECTIN3, NEO1,
NMRK2, NMU, NSG1, NTS, OLFML3, PAK1, PCCA, PCP4, PDGFD, PDZK1IP1, PENK, PERP, PF4, PFKM, PGAM1, PHLDA1, PI3, PLA2G15, PLSCR3, PNMA8A, POLR2G, POU2AF1, PPBP, PPIF, PPM1A,
PRUNE2, PSAT1, PTGER3, PTGIS, PTX3, PUF60, PXDN, RAD23B, RARRES2, RASAL1, RASGRP2, RBM3, RBP1, RCBTB2, REG1A, RGS2, ROBO1, RPS6, RRS1, S100A7, S100A8, SC5D, SCNN1A, SEC62, SELENOP,
SERPINB3, SERPINB4, SERPINB5, SFRP1, SFRP4, SIAH2, SMAP1, SMARCE1, SOX11, SPINK1, SPINT2, SPRR1B, SQLE, STAR, STEAP1, STIMATE, STK38L, SYT1, TAF15, TCEAL2, TCN1, TENM3, TFF1, TFF3, TFPI2,
THBS2, THBS4, THY1, TM7SF2, TMX4, TNS3, TPD52L1, TRA2A, TRIB2, TSPAN8, TSPYL5, TUBA1A, TUBA4A, TXNDC9, UCHL1, VCAN, VPREB3, WASHC4, WT1, YKT6, ZFHX4
